Experiment: TWIST1 OE MOUSE GSE50002 CREEDSID GENE 1071 UP
Species: Mus musculus (genes given as human orthologs)
Database: ChEA3 benchmark signatures
Content: genes that go up after a single transcription factor is knocked out, knocked down or overexpressed (GEO study)

Genes (301):
USP18, MOCS1, TCN2, CTSL, PLEC, SAMD9L, IFIT3, RFLNB, DENND5A, IRGM, ABCA1, PHLDB2, PARP11, PRSS8, LIMD1, CATSPERD, GNS, FOLH1, ARG1, TGFB2, TAP1, SLC43A2, HAVCR2, LTBP3, MFSD11,
SCNN1A, ACOX1, DUSP1, STAT1, TMEM184B, WIPI1, LIX1L, MXD4, APP, MYC, AGT, LGALS9, LTBP4, DPP7, STAT2, FGG, FGFR3, PRNP, UBE2L6, ADHFE1, TGM2, TTC38, TNXB, TENT5C, KLHL24,
NR4A2, FKBP7, GM2A, SAMHD1, SLC14A1, SYT7, C12orf57, PTTG1IP, CHST11, SLC31A2, STEAP4, NR4A1, CPQ, PINK1, ALDH2, BTG2, SCARF2, ABAT, SARAF, TNFAIP3, FOSB, MME, IL6ST, CEACAM1, GGT1,
NAB2, H1-3, GDPD5, GAB2, APOD, LAMB2, TOR3A, LRG1, MRPS28, SERINC5, COPZ2, DYRK1B, MNDA, GLIS3, ERAP1, EDEM2, ELFN1, GPNMB, EIF3F, LY6E, CALCOCO1, MRPS26, KLF10, ADH1A, MIR22,
TIMP2, PIM1, NFKB2, CRISPLD2, P4HA3, LATS2, CXCL17, STARD13, ITM2C, GPC4, CSF1, IRF7, TRIM14, IGSF11, BST2, BMPR1B, ATP6V0D1, SP100, NRIP3, ATP6V1B2, IFIT1, ACSF2, CTSD, RNF223, IGFBP5,
NDUFS6, BCL6, CAMK2N1, IFI44, DDX60, MX1, ANXA8, CXCL10, TOMM5, FGB, ERLIN1, GLRB, SERPINF1, LRP4, ITM2B, EGR2, SPON1, SPINT2, RASSF4, RAB3IL1, CASTOR2, IFI35, OMD, ATP2B4, CYP27A1,
DTX3L, TRIM21, OAS2, ID3, TNFSF10, OAS3, MAF, PORCN, NPDC1, CREB3, GBP2, TRAFD1, SCARB2, EIF2AK2, HERC6, WDR93, TAX1BP3, PYHIN1, ADRB2, IRF9, CRTAP, RNF213, VWA5A, VASN, VTN,
CREG1, SERPINB9, CREBRF, B4GALT5, ECM1, PDGFC, YPEL3, POR, AIF1L, ISG15, MIR671, PSMB9, RARRES1, ANTXR1, PRKCE, RIGI, GGCT, LRP1, MIR27A, H1-2, ST3GAL5, PTPRF, AMY1A, KLF15, SBSN,
GDPD3, ETS2, CCL5, SUN2, PARM1, NUCB1, GNAO1, C3, ITGB5, HP, GSAP, FCGRT, GBP7, A4GALT, SYT13, ZFP36L1, SULF2, IFITM3, GBP3, GSKIP, SEMA5A, PNRC1, XAF1, CD99L2, ZFP36,
SCARNA13, ATF3, ADAM8, PARP14, HELZ2, OBP2A, PDCD4, GAA, GABARAPL1, MYLIP, CTSO, APOF, ITGBL1, KRT8, PHYHD1, MX2, OLFML3, OS9, CXCL1, VEGFD, LBP, CLEC2D, ANGPTL4, IRF1, SMPD1,
KDM7A, DAGLA, EEIG1, MAFK, CPM, DDIT4, FBLN2, MOV10, STRA6, EPPIN, LGALS3BP, PDK4, TAPBP, CISH, CCPG1, RSAD2, KCNIP3, MGAT3, OGN, FOS, AGRN, OASL, FURIN, GPR146, GLB1,
ABCA2, CMTR1, PSMB8, PBX1, PLSCR2, NRBP2, LXN, XDH, TNNT2, TAFAZZIN, TRPV4, SMAD9, NFE2L1, RAET1E, ANGPTL7, ADAR, HEXA, CD47, RTP4, CYP1B1, GPR75, TCP11L2, LAMC3, CMTM3, TMEM150A,
ALDH3B1
